# CPC014 PC3 6H-t3205-10.0

Organism: Homo sapiens
Source: Enrichr library LINCS L1000 Chem Pert
Set type: genes differentially expressed after treatment with a drug or compound
Resource: https://clue.io/

Up-regulated or higher (38):
- WASHC3 (WASH complex subunit 3)
- DNTTIP2 (deoxynucleotidyltransferase terminal interacting protein 2)
- BCL10 (BCL10 immune signaling adaptor)
- HTR5A (5-hydroxytryptamine receptor 5A)
- RETREG2 (reticulophagy regulator family member 2)
- P2RY2 (purinergic receptor P2Y2)
- YME1L1 (YME1 like 1 ATPase)
- COL4A3 (collagen type IV alpha 3 chain)
- DPF2 (double PHD fingers 2)
- WNT7A (Wnt family member 7A)
- RAF1 (Raf-1 proto-oncogene, serine/threonine kinase)
- PDGFRA (platelet derived growth factor receptor alpha)
- EIF4B (eukaryotic translation initiation factor 4B)
- KCNMA1 (potassium calcium-activated channel subfamily M alpha 1)
- IGHM (immunoglobulin heavy constant mu)
- IFT122 (intraflagellar transport 122)
- BCKDHB (branched chain keto acid dehydrogenase E1 subunit beta)
- SOX11 (SRY-box transcription factor 11)
- H2BC8 (H2B clustered histone 8)
- AAK1 (AP2 associated kinase 1)
- RPA1 (replication protein A1)
- BMP3 (bone morphogenetic protein 3)
- PPP1R14B (protein phosphatase 1 regulatory inhibitor subunit 14B)
- RREB1 (ras responsive element binding protein 1)
- HUS1 (HUS1 checkpoint clamp component)
- GABPB1 (GA binding protein transcription factor subunit beta 1)
- NRF1 (nuclear respiratory factor 1)
- ADH5 (alcohol dehydrogenase 5 (class III), chi polypeptide)
- ATP6V0A1 (ATPase H+ transporting V0 subunit a1)
- TNFRSF11B (TNF receptor superfamily member 11b)
- REEP4 (receptor accessory protein 4)
- DNMT1 (DNA methyltransferase 1)
- NPEPL1 (aminopeptidase like 1)
- WSB2 (WD repeat and SOCS box containing 2)
- ZNF329 (zinc finger protein 329)
- HUNK (hormonally up-regulated Neu-associated kinase)
- HSPA14 (heat shock protein family A (Hsp70) member 14)
- ADARB1 (adenosine deaminase RNA specific B1)

Down-regulated or lower (24):
CDH4 ZNHIT6 CEP83 FOXG1 CHI3L1 DNAJB5 ZNHIT2 AGPAT4 CHRD GMIP HADHB CENPM BTNL2 COG7 ZNF783 DCUN1D4 API5 ADAMTS2 IFNA2 ZSCAN2 SPEN NTRK2 NPC1 AKR1C1
